FNDC8
Homo sapiens, CM4AI KOLF21J CRISPRi Gene Perturbation Atlas, Harmonizome

Up-regulated genes (281):
ABI3, RHOV, ALOXE3, DHRS9, IL17REL, PHPT1, MAP3K7CL, FBP1, SERF1A, P2RX7, CXCR6, FBXL8, PCDHGB2, HSPB9, LOXL4, FMO3, GJD2, RDH5, PBK, HAMP, LINGO3, OR2A1, APOH, LMNTD1, SOWAHB,
LYPD5, FAM180A, TCF20, TRPC4, LILRA6, ENPEP, GALNT15, UBA7, CAMK2A, TBX10, PROK2, GARIN1A, NOXO1, GRIN3B, REM2, IRAG2, SPINT3, CD300A, TECRL, CDC16, MCOLN2, RGR, KCNE2, SQOR, TICAM2,
SHD, OR2H2, PIK3C2G, TTC24, DNAI7, DLST, ALDH3B1, TMEM151A, CTXND2, SGCA, HOXB3, TAS2R43, LCN10, GREP1, GRP, GASK1A, MYBL1, TMPRSS13, LRRK2, LHFPL3, TBX3, SLC25A35, SLC5A8, EQTN, FAM167B,
PRMT5, DKK2, CA5A, CFAP53, CD226, ACTL8, MPP4, RNF180, GHRH, IL11RA, OAZ3, PRSS22, GDF9, CLEC4A, ZMYND12, ASPA, HLA-C, RIF1, TTC28, IHO1, TIE1, ENTPD4, RAVER2, CDH26, OPN1SW,
CTXND1, CRISPLD1, LAIR1, SREK1, OR10A4, MRPS17, GCNT3, CLN5, BCL2L1, HIC1, MS4A4E, RCOR1, XPNPEP2, GABARAPL1, ZBED8, REN, ZNF835, COL27A1, TRAF3IP3, INSL3, ZNF442, CFAP184, RAB3A, ZBED6, WFDC9,
SCARF2, AOC1, RAB12, ZNF641, OR14A2, RTL8A, CCDC121, PFN4, DLK1, POMC, FAM163A, TP73, PSMA8, MSX2, SLC36A2, CST11, TAS1R1, SLC34A2, RPS6KC1, TAP1, PHOSPHO1, DYNLRB2, PRAP1, FABP9, TG,
ACP4, IL17RB, NUGGC, SH2D6, NCCRP1, TRIM29, POPDC2, MYMX, C19orf25, TNS4, C9, MRC1, SIRT1, FEM1B, METTL4, PLEKHD1, KCNK2, PADI4, IL16, ANXA2R, ODR4, FOXRED2, ADGRE5, HDC, POU5F2,
CBLIF, TRPM5, SLC2A2, AMER3, AKAP14, PTPN22, SLC22A9, LEP, ITGAL, KLHL1, CCDC172, MEPE, RPUSD1, MROH5, COL19A1, ASB4, SRL, ZNF534, TVP23C, ISM2, ACADVL, LRPPRC, RIIAD1, LCN9, HOXD10,
EIF2S3B, ACP3, SEC14L2, RBP4, ZSWIM8, TM4SF1, TTLL2, GGT5, TAFA3, H3-7, DNAAF8, XKRX, TIGIT, AMIGO3, TBC1D26, EPHA2, DNAH10, SOX18, OR7D2, CCDC198, SLC6A4, TRPV1, PIK3AP1, ASIC4, MT1M,
WDR31, CRIP2, ATP11C, GNA15, TRPV3, CYP2C18, ACAD9, SEMA5A, LTV1, RSPO3, CCNA1, TMEM225B, CALML6, PTGDR, OR2AG1, FRK, NPY2R, GRM6, CRYGN, TRAM1L1, ILDR2, SMIM45, SLC26A3, SPEF2, WAS,
MMD, SP6, TMEM191C, SPN, SMIM36, EIF4E1B, DNMT3A, PRDM13, MISP3, RIBC1, NBPF9, GPR68, OASL, SCEL, VCX3B, PIWIL3, STARD6, GNGT2, TAS2R19, SOX21, PSIP1, PPP2R5E, PEX12, ZNF23, CCNP,
DNAH12, ZNF91, KCNA5, MEIS1, SLC26A1, DCAF12L2
